Gene set: CPC019 HEPG2 6H-BRD-K74155249-10.0
Species: Homo sapiens
Database: Enrichr library LINCS L1000 Chem Pert
Set type: genes differentially expressed after treatment with a drug or compound
Resource: https://clue.io/

Up-regulated or higher (69):
ACSL1, ADAM17, ADCYAP1, ADRA1A, ALDOB, ANGEL2, APC2, ARID4B, ASPN, ATF2, BAHCC1, C5, CCDC30, CD40, CDX1, CLOCK, CTRB2, CWH43, DTL, EHD2, EPS8, GSAP, HSPA13, ID4, IGF1R,
IL16, INO80B, JAK3, KAT7, KCNF1, KCNK7, KDM3A, KDM4A, KHDRBS3, LAMA2, LAMP2, LEPR, ME2, MPP3, MVB12B, NOX4, NPBWR2, OASL, OCEL1, OGT, OSBPL7, PIP, PIP4K2A, PMP22, PRL,
PRPF18, PRR14, PRR5, PRY, PTPN2, RERGL, SNHG20, SYTL2, TAOK2, TAPBPL, TCF20, TCTN1, TJAP1, TM4SF1, TM9SF2, UBR7, ZNF16, ZNF407, ZNF629

Down-regulated or lower (30):
- ABCF3 (ATP binding cassette subfamily F member 3)
- ADCY2 (adenylate cyclase 2)
- ATP2A3 (ATPase sarcoplasmic/endoplasmic reticulum Ca2+ transporting 3)
- ATP2B2 (ATPase plasma membrane Ca2+ transporting 2)
- ATP6V0A2 (ATPase H+ transporting V0 subunit a2)
- CASP3 (caspase 3)
- CBFA2T2 (CBFA2/RUNX1 partner transcriptional co-repressor 2)
- CCND3 (cyclin D3)
- CDC14B (cell division cycle 14B)
- CDK10 (cyclin dependent kinase 10)
- CST8 (cystatin 8)
- CXCL13 (C-X-C motif chemokine ligand 13)
- DPY19L2P2 (DPY19L2 pseudogene 2)
- ECEL1 (endothelin converting enzyme like 1)
- EVA1B (eva-1 homolog B)
- FAM163A (family with sequence similarity 163 member A)
- FERMT2 (FERM domain containing kindlin 2)
- FKBP4 (FKBP prolyl isomerase 4)
- H3C11 (H3 clustered histone 11)
- HCG4B (HLA complex group 4B)
- HNRNPH2 (heterogeneous nuclear ribonucleoprotein H2)
- KNOP1 (lysine rich nucleolar protein 1)
- LINC00588 (long independently transcribed non-coding RNA 588)
- NOP14-AS1 (NOP14 antisense RNA 1)
- OXCT1 (3-oxoacid CoA-transferase 1)
- PPID (peptidylprolyl isomerase D)
- PPIG (peptidylprolyl isomerase G)
- SCP2 (sterol carrier protein 2)
- SLC27A3 (solute carrier family 27 member 3)
- STAT5B (signal transducer and activator of transcription 5B)
